Organism: Homo sapiens
Source: Harmonizome dataset LINCS L1000 CMAP CRISPR Knockout Consensus Signatures
Set type: gene perturbation
Association: gene-gene associations by differential expression of gene A following perturbation of gene B
Measurement: gene expression by L1000 assay

Increased expression (250):
XIC, PLA2G2A, AKR1B10, TUBB2A, TIMM9, GPX2, GJA1, S100P, REG1A, F13A1, F2RL1, SELENOP, FXYD3, REG3A, SPINK1, CALB1, LGALS4, IFI44L, GCNT3, IFI6, SLC16A1, ETHE1, CXCL8, BLVRB, EIF5A,
AKR1C3, IFI27, GALNT12, CXCL11, OAS2, CXCL3, IFIT1, SLC7A5, BSG, TNFAIP2, COL15A1, ITGA6, OAS1, MS4A6A, RAB5C, NMD3, S100A10, NQO1, BAG2, AP1S2, MMD, RHOB, ISG20, SPATS2L, H1-0,
PLTP, RSAD2, PTRH2, SCD5, TSPAN8, H2AC25, REG1B, LAD1, ASNS, IFT20, EREG, USP18, ATP6V1D, CREG1, CXCL5, NEAT1, S100A9, ELL2, H2AC6, MMP3, SAMD9, ACTB, ADAMDEC1, CASP2, ADM,
PRDX4, ISG15, SMAD3, RAMP1, TRIM16, FGFBP1, PIN1, CD69, FUCA1, TNFRSF12A, HPGD, AGR2, PALLD, ADH5, RPS5, PEG3, HOXB7, CCL8, ANKRD10, CD59, MMP12, PSAT1, ENPP2, CTSZ, TGIF1,
XPO7, FGFR3, DES, LYPLA1, EIF2S3, STOM, COMMD3, UPP1, SQSTM1, CXCL13, CDKN3, CA2, MFAP5, TMEM47, MRPL40, HOXB6, PNMA2, MVP, IL18, VSIG4, AKR1B1, SELENOW, PHLDA2, ECM1, IL32,
CCNB1, CLCA1, AOC1, TOX3, MS4A4A, CCL11, TAGLN2, EVI2A, PLEK2, SATB2, MX2, ABCC3, CASP7, PLAU, BACE2, DHRS9, DRC9, CEBPG, RNASE1, CEACAM6, HERC6, PKM, ADAMTS1, C1QA, MPC2,
CSNK1A1, PIGR, IGFBP6, CLEC2B, IDH3A, ITGB4, MKNK1, CXCL10, XAF1, ENO2, HMOX1, RNASET2, TPBG, OAS3, MOCOS, COX6B1, RCAN1, PSMD8, TNIP1, CD34, SERPINB2, CASP1, IFI30, ADAM28, MAP7,
SLC6A8, ECI2, VIL1, MFHAS1, RNASE6, CHAC1, ARPP19, UQCRC1, GMDS, CCL13, LSR, SNAI2, CANT1, RELB, IFIT3, BCL2L1, C3, POLR2F, ALAS2, CD86, MAB21L2, EHF, EIF3G, GIPC1, ADAMTS5,
EAF2, H1-2, RNF128, SGPP1, LGALS9, CD99, DEFA5, SCO2, IL1A, HIPK3, OPHN1, HSPB1, MRPS12, PSMD3, MAP2K2, P2RY14, CHGB, SLC25A37, CXCL1, CD3E, TSPAN1, PI3, TM4SF20, TMEM158, GUK1,
H2BC12, RHOC, TSPAN4, MAN1A1, MAGEA3, CST3, GNG10, STUB1, BPGM, R3HDM4, GADD45GIP1, CHMP5, ARHGEF12, CLCA4, ME2, AKAP8L, UQCR11, SERPINB8, AREG, FLNB, SH3GLB2, PPIC, ANGPT1, DMPK, HNMT

Decreased expression (250):
RPS4Y1, STK10, ZMYM2, SCGB2A2, EIF1AY, NAV2, SCGB1D2, KDM5D, CYP4B1, GALNT6, LSM5, PCNA, PAPSS2, KRT15, DDX3Y, ARHGAP29, VTCN1, XPNPEP1, ARMCX6, SERPINA1, NFIB, SCRIB, PIP, ECHDC3, TMT1A,
PDGFC, GNAS, NPTX2, APOD, CRABP2, LGALS13, PDCD4, APOC1, ARMCX3, GUSB, ANO1, TFAP2C, NTRK2, TSPYL5, SCGB2A1, SCUBE2, TIMP1, FRZB, KRT14, DEGS1, MSLN, HNRNPA1, OXTR, ACSL1, SLC43A3,
PTN, ARMCX2, DNAJA3, LTF, CDS2, PTDSS1, CRABP1, CPB1, MBNL1, KRT5, FGG, HNRNPD, AZGP1, MSMB, C2CD5, PKP4, PRG2, CPS1, UCP2, SMC3, UBR7, AQP9, CFB, KCNJ16, ACAT2,
NOAZFP, JADE1, ZC3H4, CDH1, TACSTD2, SFTPD, MAOB, SORL1, PFAS, SFPQ, HELLS, NCOA2, DHTKD1, ANXA3, PANK2, OLFM1, DEFB1, RBBP8, RUFY3, ENTREP1, HOXC10, RASSF2, ADGRG6, FBXO21, FMO3,
SYBU, PELI1, LY75, WBP1L, FGFR1, EGFL6, ACD, CP, RGCC, RFC5, CDC7, GAL, MGP, PUF60, ZBTB16, CALML3, SLC24A3, HNRNPA2B1, DCLK1, ELF5, SGK1, GGCT, TMEM45A, LIMCH1, ARID4A,
CBX5, TMX4, YME1L1, USP22, NMT2, EXPH5, TRIM8, TMEM131L, FAM13A, KIF14, LCP1, PBX3, FRY, TARDBP, LY6E, USP1, ANXA1, TMEM131, JADE3, SRPRA, MPHOSPH8, LRP2, AGO1, TXLNA, GOLGA8H,
ATP9A, RUNX3, HMGN3, OPN3, NUAK1, KRT17, FNBP1, MET, TMEM204, PIK3CB, SLPI, FBP1, PCLO, SEMA5A, ANOS1, ANKS1A, ZNF623, SIRT3, TOPBP1, MTARC1, ABCA3, C4BPA, CES1, GPX7, NASP,
LRP8, OXCT1, HEXIM1, SNX1, HERC2, ANGPTL2, C2orf68, ADIRF, RREB1, ELAPOR1, PXDN, SYNM, ESYT1, FABP4, THOC2, PLA1A, NEFH, CYP2E1, PTBP2, ASPN, OCRL, LAMP5, UBE4A, SERTAD2, CD93,
BBOX1, SERPINB9, PHF20, WFDC2, GABRP, DCLRE1C, RNF38, WEE1, SEPTIN7, CST6, ARHGDIB, SLC11A2, TMCC1, TAGLN, CCP110, USP13, ZBTB18, NFIC, ITGBL1, IRAK1, PDLIM3, PNN, NDE1, RAPGEF5, ESR1,
NR2F2, LPGAT1, FMO2, SORBS2, ZCCHC24, CLIC3, PIAS1, MSH6, THNSL2, PPP1R16B, FCN3, MCM2, EHHADH, NUP50, NEMP1, GPRC5B, ABCC6, DKFZP586I1420, KLK5, MYH10, FMR1, CUX1, RGS1, HP, PTPRE

Gene set: SLC7A11
solute carrier family 7 (anionic amino acid transporter light chain, xc- system), member 11. This gene encodes a member of a heteromeric, sodium-independent, anionic amino acid transport system that is highly specific for cysteine and glutamate. In this system, designated Xc(-), the anionic form of cysteine is transported in exchange for glutamate. This protein has been identified as the predominant mediator of Kaposi sarcoma-associated herpesvirus fusion and entry permissiveness into cells. Also, increased expression of this gene in primary gliomas (compared to normal brain tissue) was associated with increased glutamate secretion via the XCT channels, resulting in neuronal cell death. [provided by RefSeq, Sep 2011] (NCBI Entrez Gene Database, 23657)
Link: https://ncbi.nlm.nih.gov/gene/23657
